# CYP2A6

Organism: Homo sapiens
Source: Harmonizome dataset LINCS L1000 CMAP CRISPR Knockout Consensus Signatures
Set type: gene perturbation
Association: gene-gene associations by differential expression of gene A following perturbation of gene B
Measurement: gene expression by L1000 assay

cytochrome P450, family 2, subfamily A, polypeptide 6. This gene, CYP2A6, encodes a member of the cytochrome P450 superfamily of enzymes. The cytochrome P450 proteins are monooxygenases which catalyze many reactions involved in drug metabolism and synthesis of cholesterol, steroids and other lipids. This protein localizes to the endoplasmic reticulum and its expression is induced by phenobarbital. The enzyme is known to hydroxylate coumarin, and also metabolizes nicotine, aflatoxin B1, nitrosamines, and some pharmaceuticals. Individuals with certain allelic variants are said to have a poor metabolizer phenotype, meaning they do not efficiently metabolize coumarin or nicotine. This gene is part of a large cluster of cytochrome P450 genes from the CYP2A, CYP2B and CYP2F subfamilies on chromosome 19q. The gene was formerly referred to as CYP2A3; however, it has been renamed CYP2A6. [provided by RefSeq, Jul 2008] (NCBI Entrez Gene Database, 1548)

Increased expression (250):
MAL, RGS10, PITX3, IFIT1, AK4, ACAT2, CXCL8, IFI6, ARID4A, ANXA1, EIF5A, UCHL1, LTBP1, SNCA, TUBA1A, SELL, SRPX, IGFBP5, GCA, MDFIC, TYRP1, GNAS, THBS1, IFI44, TUBB2A,
ZIC1, PECR, BID, TXNDC9, BPHL, ADD3, IGFBP2, OAS2, GGH, PLPBP, RARRES1, THBS2, S100A8, ABLIM1, DIRAS3, IFI44L, LCN2, MNAT1, BAMBI, RGS4, MOXD1, SPARC, BEX4, SSR3, FAM171A1,
PADI2, MPO, TNFAIP3, DDX11, SMYD2, GREB1, FABP7, SCD, LXN, CRELD2, AK5, PNMA8A, ISG15, BMP4, HERPUD1, PPBP, ASCL1, C1QBP, TREM1, CASP2, BCL2A1, HAL, PTPRO, SNHG32, GRB7,
ROBO1, ME2, ELOVL2, RPP40, KRCC1, S100A7, PRKAR2B, ITGB3, CDH2, SLC5A6, SPTSSA, CEMIP, SRPX2, TRIM22, NIBAN1, ACTA2, TNFSF4, TFRC, IFITM1, TIMM22, ATP5F1C, MSMO1, IDI1, GSTO1, HERC6,
BCAT1, PDCD4, PAH, PHGDH, MPDZ, NSG1, CHIC2, NR2F1, PRKCA, ESD, SERPINA3, HSPD1, GBE1, RIPK2, FGF1, TSPYL5, CTSS, NT5E, DKK1, CXCL12, MYO1C, NPHS2, FZD6, CCNG1, NPM1,
CSTA, SYT11, FAR2, CCT4, DHRS9, AP1S1, SLC2A10, NRGN, MT1HL1, UGP2, UMOD, PSMA5, PPA1, MAT2B, GOLGA7, NQO1, FST, STIMATE, PNRC1, SAMHD1, ARG1, EIF2S3, NVL, AP1S2, CAMK2N1,
CEP15, PRR7, ALB, ASH2L, B3GNT2, IFIH1, NUDT21, BAG2, HIGD1A, DAZAP2, RPRD1A, COMMD8, MREG, BEX3, SLC15A2, FYB1, LSM2, TAGLN3, F3, SP110, MT1X, GOLT1B, DAXX, SLC35A5, CFI,
TUBB6, ASRGL1, CYCS, PLPPR4, PLP1, ELOVL5, DHRS3, THYN1, PF4, GSTM3, EMP2, CEL, LSM1, MME, EFEMP1, PEG3, SLC12A1, PLSCR1, PSME1, ERAP2, PRDX3, MICA, ADK, ARPC5, SEMA3C,
ATP6V1H, TXN, MCTP1, CLDN8, POPDC3, EYA2, RSL24D1, IL1R1, AZIN1, BCAS2, RANBP9, DCUN1D4, RAB29, CNIH3, DEFB1, ADM, STEAP1, TFDP2, SKP1, DPYD, PDCD10, HSBP1, PLEKHF2, MYH10, RNASE2,
MRPL39, ERLIN2, PMP2, MX1, NME5, PRKCQ, DCXR, SLC25A46, ASF1A, PSMD6, ALDH1A3, MBD2, PCYOX1L, VCAN, GSDME, PSAT1, FZD3, DHTKD1, CHCHD2, CLTB, PCSK1N, GMDS, GPC3, AOX1, LCP1

Decreased expression (248):
MAP7, C1QA, MAGEA3, EGR1, C1QB, CCND1, CXCL9, CCL19, TIMM17B, NNMT, GZMA, CXCL13, AKAP8, GNA11, KRT14, SSBP2, CD40, IDO1, MAGEA12, EFNB2, LUC7L3, ACTC1, CPB1, PGGHG, RNASE1,
AGR2, KRT16, COL6A2, MTCL1, TPSAB1, PDGFD, TCTA, KRT18, TNS3, PLXND1, NR4A1, FRZB, JCHAIN, RGS5, TSPAN13, ASNS, LPCAT1, SIK1, PLVAP, PLCB3, ID1, STK26, P3H2, CEACAM6, HSPB8,
BMP2, PRKCZ, GALC, KRT17, SCGB1D2, SKIC2, HIC2, SLC25A6, WDR13, RHOB, AIM2, INSR, GAREM1, RBM47, NDNF, ALDH1A1, ADARB1, GZMB, KANK2, IGHMBP2, TFF3, RAB8A, SMAD7, MRPL12, GRIA2,
CDIPT, MID1, DUSP5, ABCG1, ADIRF, COL4A3, VCAM1, GPX3, NFATC3, APOLD1, CDK5RAP3, TAGLN, RIN2, ERBB2, CP, AKAP8L, AKR1B10, MAGEA1, WDR45, POU2AF1, MICAL1, TYMP, CHST15, PLPP1, NUMA1,
FUCA1, STAB1, ARGLU1, NKG7, CCN2, AKR1C3, MET, MEST, KDR, SCGN, GNG11, PPFIA1, TIMM13, MMP1, TTN, TSPAN12, SPATA20, RAPGEF2, BCAP31, ENPP2, EPHA2, KAZN, ADGRF5, LPAR2, ACADVL,
DKFZP586I1420, OGT, SFN, IER2, RRBP1, CD14, AMOTL2, SERPINA1, HLA-DPA1, HOPX, RGS13, SULT1C2, IRAK1, EML3, TGFBI, UPF3A, ZBTB20, NXN, COXFA4L2, ZMYM2, IL32, GSTP1, STK25, VWF, LAMA5,
ACTA1, BCL2L1, ETS2, RNF19B, DCLK1, ELF4, UBR4, GZMH, SPARCL1, PAEP, PROCR, CDC34, PTP4A3, GABRE, STK32B, MAGEB2, CKM, ABHD17A, EVA1B, FGFR3, CPA3, PDLIM5, SASH1, MAGEA4, EXOC3,
SERPING1, CXCL10, EGLN3, HEXIM1, MALL, RASIP1, CCNA2, EZR, SSX1, C1S, PMP22, DYNLL1, DVL1, TNNC2, CFTR, SPAG9, KLF2, ERBB3, IL18, AEBP1, PAX5, PNISR, MN1, HACL2, CXCL14,
MRPS30, PILRB, RABEP2, CAVIN1, IGFBP4, ELN, U2AF2, PAFAH1B1, DGS2, TMEM176B, HELZ, CARD10, KLHL41, NEAT1, PRF1, RBM6, MPRIP, SCAF4, ZNF83, CTSK, ZNF91, KIF5B, SCAND1, SIDT2, MARCHF6,
DNAJA3, PLXNB2, AKT1, TFPI2, FBXW12, UGT8, ARHGAP4, CCL4, DROSHA, ABCC3, GCNT3, KRT7, SLC24A3, MIOS, DGKD, TNFRSF21, TTC17, ITGA8, NUCB1, SEMA6A, PPFIBP2, NIT1, TXLNA

Link: https://ncbi.nlm.nih.gov/gene/1548
